# N-NITROSODIMETHYLAMINE 6124 rat GSE5509 sample 3569

Organism: Rattus norvegicus
Source: Enrichr library Drug Perturbations from GEO
Set type: genes differentially expressed after treatment with a drug or compound
Resource: http://www.ncbi.nlm.nih.gov/geo/

Up-regulated or higher (302):
A2m, Abcb1b, Acadl, Acp1, Adam8, Akr1b7, Akr7a3, Aldh1a1, Aldoa, Amy1, Angptl3, Anp32b, Aox1, Apoa1, Aprt, Arf1, Arf4, Arg1, Arl1, Arpc1b, Arpc2, Asl, Atg3, Atp5pb, Atp6v0c,
Atp6v1d, Bet1, Bnip3, Bsg, Btf3, C4bpb, C5, C9, Calm1, Calm2, Ccl9, Ccnb2, Ccng1, Cct4, Cd151, Cd63, Cdk1, Cdk2ap2, Cdkn1a, Ces2c, Cfh, Cfl1, Chmp5, Clu, Cnbp,
Commd3, Comt, Cox7b, Cp, Creld2, Crp, Cryab, Cst3, Ctsb, Ctsd, Ctsl, Cycs, Cyp2c12, Cyp2c6, Ddost, Dnajc3, Dnajc9, Dstn, Ech1, Eef1a1, Eef1b2, Eef1g, Eif2s2, Eif3e, Eif3g,
Eif3m, Eif4a1, Eif5a, Eno1, Enpp2, Ephx1, Ergic2, Erh, Etfa, Fabp7, Fgb, Fgg, Fgl1, Ftl1, Fus, Tbrg1, Gapdh, Glo1, Glrx3, Gnpnat1, Gpnmb, Gstm1, H2az1, H3f3b, Hamp,
HBA1, Hbb-b1, Hmgb1-ps33, Hmgb2, Hmgn1, Hmgn2, Hmox1, Hnrnpa2b1, Hnrnpa3, Hnrnpab, Hnrnpc, Hp, Hprt1, Hpx, Hras, Hsd17b13, Hsd17b2, Hsp90aa1, Hsp90b1, Hspa5, Hspd1, Ifi27, Ifi27l2a, Ifi30, Ifitm3,
Isg15, Kng2, Kpna2, Krt18, Krt8, Laptm4a, Lbp, Lcn2, Ldha, Lgals3, Eef1a1l2, LOC100360491, Angptl8, LOC100912446, Hbb-bt, Lyve1, Lyz2, Manf, Map1lc3b, Mgmt, Morf4l1, Morf4l2, mt-Co2, mt-Nd2, Mt2,
Myl12b, Myl6, Naca, Nfe2l2, Nhp2, Nipsnap3b, Nme2, Npm1, Nsa2, Nucleolin, Ociad1, Orm1, Ostc, Pcbp1, Pcna, Pdap1, Pdcd10, Pdcd5, Pf4, Pfn1, Pgam1, Phlda3, Pigr, Pkm, Plac8,
Ppia, Prdx1, Prdx6, Psma2, Psma6, Psmb1, Psmb4, Psmb9, Psmc2, Psmd4, Psmd6, Psmd8, Ptma, Rack1, Ran, Rbbp7, Rbm3, Rcn2, C18h18orf32, Selenoh, Rnase4, Rnaset2, Rpl10, Rpl10a, Rpl11,
Rpl12, Rpl15, Rpl17, Rpl18, Rpl18a, Rpl19, Rpl23, Rpl23a, Rpl26, Rpl29, Rpl3, Rpl31, Rpl4, Rpl5, Rpl6, Rpl7, Rpl7a, Rpl8, Rpl9, Rplp0, Rps12, Rps14, Rps15a, Rps16, Rps17,
Rps19, Rps2, Rps20, Rps23, Rps24, Rps26, Rps27a, Rps29, Rps3, Rps3a, Rps4x, Rps5, Rps6, Rps7, Rps8, Rps9, Rpsa, Rrbp1, Rrm2, RT1-A3, RT1-Bb, RT1-CE12, RT1-CE16, RT1-Da, Rt1-ec2,
S100a10, S100a11, S100a9, Sdcbp, Sdhd, Sec11a, Sec11c, Sec13, Sec61g, Sephs2, Serbp1, Sfr1, Skap2, Skp1, Slc25a3, Slc25a5, Spcs1, Ssr2, Stard10, Stmn1, Sult1b1, Sumo2, Sv2b, Tagln2, Tax1bp1,
Tcp1, Tfg, Tmed9, Tmem97, Tmsb10, Tmsb4x, Tomm20, Tpi1, Tpt1, Tuba1c, Tubb5, Tubb4b, U2af1, Ube2c, Ugt2b, Ugt2b1, Uqcrfs1, Vdac2, Vdac3, Vim, Wfdc21, Ybx1, Ywhae, Ywhah, Zc3h15,
Zfand6, Zwint

Down-regulated or lower (298):
A1I3 Aars1 Aass Abcc6 Acly Acox1 Acox2 Acsl1 Acsl5 Acsm1 Acss2 Adra1b Adtrp Afm Agmo Agt Ahcy Akr1c1 Alas1 Aldh1l1 Aldh1l2 Aldh2 Aldh3a2 Aldh4a1 Aldh9a1
Ambp Ang Angptl4 Apmap Apoa2 Apoa4 Apoc1 Apoc2 Apoc3 Apoc4 Apoh Apon Aspg Ass1 Atp5f1e Avpr1a Baat Bckdhb Bhmt2 Bst2 Btg1 C4a C8a C8b C8g
Ca3 Cbs Cd14 Cd164 Cdo1 Cebpb Cela1 Cers2 Ces1c Ces1d Ces1f Cfb Chchd10 Chdh Chka Clec4f Clpx Col3a1 Coq8a Cox8a Cpq Creb3l3 Ctdsp2 Cth Cyb5r3
Cyp1a2 Cyp27a1 Cyp2a2 Cyp2b3 Cyp2c11 Cyp2c23 Cyp2d2 Cyp2d3 Cyp2e1 Cyp2t1 Cyp3a18 Cyp3a2 Cyp3a23-3a1 Cyp4a1 Cyp4a3 Cyp4f1 Cyp4f4 Cyp51 Dbi Dcaf11 Dcxr Ddt Dgat2 Dhcr7 Dhtkd1
Dnase1l3 Dpt Dpys Ebp Echdc3 Echs1 Ecm1 Ehhadh Ei24 Elovl5 Errfi1 Ethe1 Etnk2 F12 Fabp1 Fads1 Fads2 Fah Fasn Fbp1 Fcna Fetub Fggy Fmo1 Fmo3
Fmo5 Ftcd G6pc1 Gamt Gbe1 Gck Gckr Gls2 Gm2a Gnmt Got2 Gpd1 Gpld1 Gpt Grhpr Gsta5 Gstk1 Gstm7 Gstt3 Gstz1 Gulo H6pd Hal Hao1 Hao2
Hebp1 Hgd Hgfac Hhex Hmgcs2 Hpd Hrg Hsd11b1 Hsd17b10 Hsd17b6 Igfals Igfbp3 Il6r Insig1 Insig2 Irf2bp2 Itih1 Itih2 Itih3 Itih4 Ivd Khk Kynu Lipc Litaf
Kyat3 LOC100365106 LOC259245 Mup4l1 Serpina3l LOC501038 Mpp1 Rup2l1 Lonp2 Lrp1 Mat1a Mbl2 Mccc2 Mfsd2a Mgat4b Mgst1 Mgst2 Mgst3 Mif Mims2 Mknk2 Mtarc1 Mug1 Ndrg2 Ndufa1
Ndufb2 Ndufb5 Nfil3 Nxpe4 Oat Obp3 Osgin1 Nupr1 Pah Papss2 Paqr9 Pc Pck1 Pcyt2 Pdk2 Pfkfb1 Pgrmc1 Pink1 Pklr Plg Pmvk Pnkd Pon1 Ppdpf Ppp1r3c
Prkab1 Prodh1 Prodh2 Pttg1ip Pxmp2 Pygl Rarres1 Rarres2 Rdh7 Reep6 Retsat Gstp3 Inhca Rgn Romo1 Rpl35 Rpp21 RT1-T24-4 Rup2 S1pr1 Scd Sdc4 Sema4g Serpina3c Serpina3m
Serpina4 Serpina6 Serpinf1 Sez6 Sgk1 Sh3bp5 Slc13a4 Slc17a2 Slc19a2 Slc22a1 Slc22a8 Slc25a22 Slc26a1 Slc27a5 Slc38a3 Slc66a2 Slco2a1 Smpd1 Socs2 Sod1 Srd5a1 St6gal1 Stab2 Stac3 Suclg2
Sult1c3 Sult1e1 Suox Tat Tfr2 Tgfbi Tkfc Tm7sf2 Tmbim6 Tmem140 Tmem176a Tmt1b Tsc22d3 Tspan14 Tst Ttr Ttyh2 Txnip Uqcrq Slc22a30 Vkorc1 Vtn Xbp1

Study: GSE5509
